Organism: Homo sapiens
Source: Harmonizome dataset LINCS L1000 CMAP CRISPR Knockout Consensus Signatures
Set type: gene perturbation
Association: gene-gene associations by differential expression of gene A following perturbation of gene B
Measurement: gene expression by L1000 assay

Increased expression (250):
HS2ST1, KDM5D, TGFBI, PDZK1IP1, MAP7, GPX3, RBPMS, SERPINE2, RPS4Y1, EIF1AY, PDZRN3, TNC, HMGCS1, AGT, FGFR1, PCP4, MARCKSL1, LCK, CCNA2, SKIC2, DEGS1, HSPA1A, POLR2D, CCL19, LSM5,
COL6A2, INPP5A, QPCT, MLPH, STC1, CST1, G0S2, CFB, CTSH, DSG1, STK26, TBX3, PTP4A3, AZGP1, FOSB, CHAC1, RNF167, CXCL5, ACTC1, GREM1, SLC38A1, NKX3-1, COL15A1, CXCL14, CXCL1,
LY6D, CEACAM5, PLOD2, TM4SF1, CST4, KRT1, SVIL, PLIN2, ACSS3, PLAAT3, PAN2, APOA2, ARGLU1, ABHD2, C1S, REG1A, SLC52A2, MAN2A1, YBX3, DDX3Y, DCT, INAVA, AFP, PRKCB, EFHD2,
APLP2, PBXIP1, LEF1, HOXC6, TFPI2, SLC5A6, CALML5, AKAP8L, DACH1, GALC, RAPSN, TUBA4A, GEM, ERBB3, ACSL1, CHFR, LOXL1, ARID4A, COL9A2, PROM1, GNG12, DPYSL3, KRT2, ASPH, CEACAM6,
PHACTR2, TFAM, LBH, NDRG1, NIBAN1, LORICRIN, OPLAH, LGALS2, CXCL3, DSC1, DUSP5, CCL2, NRCAM, LY75, TBL1X, CACNB2, CTSA, TSPAN15, HOMER2, SPINK2, DES, KRT7, ANKRD10, CHI3L2, C3orf52,
CHKB, ALDH2, MYO6, AMH, CXADR, TRPM4, PTGS2, CXCL8, CCN3, APOB, SQLE, NAV2, C1R, DNAJB2, TM9SF3, NPY, AKR1B1, APOA1, MAT2A, EFNB2, LCP1, FGG, STAG2, DGKD, RAB7A,
PLA2G2A, TENT5A, SLC22A3, REEP1, ITPR3, KANK2, KCTD5, CST3, LYN, PLBD1, DGAT1, FGF13, PRKACB, CHD7, VLDLR, LGR5, UBR4, KLK3, RORA, SLC39A4, PGGHG, DLG5, MUC13, ELOVL5, CD99,
HDAC9, TYMP, PAX5, CD52, ALDH3A1, TGFA, IL13RA2, CA12, MXRA5, HOPX, TPSAB1, NPEPL1, MEN1, RUBCNL, MICAL1, PDLIM3, DUSP1, ARHGEF18, TNFRSF10B, TYRP1, LIPG, ITGA7, DDAH1, DNAJC12, PIP,
DYNLL1, RTN3, ANGPTL4, TM4SF20, GAL, JARID2, CD27, SLC33A1, RHOBTB3, ABCC3, KLK2, AHSG, FLNC, TGFBR3, PPP1R2, FARP1, AGR2, BIK, SMPDL3A, DSC2, AMOTL2, MGST2, CPB1, CD36, PTBP1,
DHCR24, LAMP2, DVL1, PMP22, SLURP1, INSM1, HSPB8, BMI1, MACF1, MOCOS, HSPA6, CDK5RAP3, RNF44, SOX9, TFF1, TGOLN2, AKR1B10, ST6GALNAC5, CTSV, FGB, TUBB2B, KCTD14, CST2, AMMECR1, GABRE

Decreased expression (250):
FIS1, ADIRF, TIMM22, COG7, PAPSS2, EIF5, SYT1, MT1E, RNASE1, SRGN, RGCC, TMT1A, ALCAM, FGFR3, TNNT1, ZNF395, FAIM, MECOM, XIC, CHST15, FXYD3, THBS1, BAMBI, GRAMD2B, SCGB2A1,
NXN, SMC1A, DEPP1, SNRNP25, TNFSF10, MNAT1, LRRC17, TPM2, DOK5, TLR4, CDK14, KRT5, GRB7, PLPBP, COL5A1, VSIG4, ALOX5AP, CD9, ATP6V1F, LSM1, AKR1C3, DAXX, ATG5, KRT13, COPS6,
MT2A, XPO7, MT1F, BTG3, SNCA, FXYD6, MAT2B, LDB2, ZIC1, WASF1, MSR1, C14orf132, GABARAPL2, PDAP1, ITM2C, AUTS2, SLC2A5, HILPDA, CLDN10, LITAF, MYBPC1, SPP1, BFAR, BCL11A, CAV2,
TM6SF1, MXI1, IFI27, ABCG2, EVI2A, GPX1, KIFAP3, ACAT2, DIPK1A, CA2, FBN1, POLR2J, IFIT1, CREB3, STOM, ASH2L, GPX7, SLPI, MT1G, TMEM50B, BID, ATP2B2, TIMP3, CCK, NPIPB3,
PUDP, PBK, REEP5, ITGAE, ARL3, PLK1, SEC14L1, AP1S1, ASPN, CLNS1A, TXNIP, GPI, PRPF4, GUSBP3, DMD, DCUN1D1, EEF1A2, S100A9, HSBP1, HADHA, BCAT1, UQCRC2, MAFB, MT1M, CHEK2,
NUDT2, SLC17A5, PSMC2, BPGM, ANXA1, PSMD8, PSMD4, DUSP11, IMPDH2, CALHM2, UBFD1, EIF2S3, TGFBR2, AK5, MAP1LC3B, ABI2, NDUFA8, MYOF, UBE2B, HERPUD1, PHC3, TREM1, MT1HL1, KIF18A, WDR41,
EMP2, KRT17, CIAO2B, ISG15, MT1H, SAR1B, ALDH5A1, MTUS1, EFHD1, NCAPD3, MRPL48, AMZ2, CCRL2, AKAP9, RFC5, GOT2, ARL2BP, H1-2, POP7, TUBGCP4, SULF1, ATP6V1B1, UXT, POLR2J2, ERGIC3,
BHMT, ISYNA1, NELL1, TMEM243, RBX1, COX4I1, PNMA8A, SAP30, PHLDA1, GPM6B, ZNHIT1, MRPS7, CUEDC2, ETNPPL, TAL1, P2RX4, RPRD1A, SNRPD2, FAM3C, PPIE, GTF2H2B, GLT8D2, ANKRD6, PSMA7, NEK7,
ME2, IL1A, PDE4B, ADH1C, SH3GL2, NR2F2, ARHGAP19, TREM2, RAB11FIP1, PEA15, SKIC8, ARPC1A, GINS2, TRIM32, IGFBP2, DCUN1D4, CTSK, MRPL17, PIK3CA, AMPD1, ILK, SIVA1, FGFR2, TTC33, FAM107A,
RTN2, DAZAP2, TRAM1, TDP1, HSD11B2, FKBP11, ATP5MF, HOXD3, GMNN, BDH2, CYREN, COMMD10, COX7B, MCL1, PDGFRL, ATP6V1C1, UBE2E3, STMN2, HNRNPL, GLUD2, ELP3, MRTFB, GPER1, PMPCB, DCTN3

Gene set: DTX3
deltex 3, E3 ubiquitin ligase. DTX3 functions as an E3 ubiquitin ligase (Takeyama et al., 2003 [PubMed 12670957]).[supplied by OMIM, Nov 2009] (NCBI Entrez Gene Database, 196403)
Link: https://ncbi.nlm.nih.gov/gene/196403
